Gene set: CPC018 NPC 24H-sib 1893-10.0
Species: Homo sapiens
Database: Enrichr library LINCS L1000 Chem Pert
Set type: genes differentially expressed after treatment with a drug or compound
Resource: https://clue.io/

Up-regulated or higher (37):
- ZNF821 (zinc finger protein 821)
- CGGBP1 (CGG triplet repeat binding protein 1)
- FGF8 (fibroblast growth factor 8)
- UBQLN2 (ubiquilin 2)
- CLCNKB (chloride voltage-gated channel Kb)
- FHL1 (four and a half LIM domains 1)
- AIMP2 (aminoacyl tRNA synthetase complex interacting multifunctional protein 2)
- KCNMA1 (potassium calcium-activated channel subfamily M alpha 1)
- LMO4 (LIM domain only 4)
- EPHA3 (EPH receptor A3)
- DDB2 (damage specific DNA binding protein 2)
- DECR1 (2,4-dienoyl-CoA reductase 1)
- ADAP1 (ArfGAP with dual PH domains 1)
- CALM1 (calmodulin 1)
- CUL5 (cullin 5)
- ERAP1 (endoplasmic reticulum aminopeptidase 1)
- AAGAB (alpha and gamma adaptin binding protein)
- ABHD2 (abhydrolase domain containing 2, acylglycerol lipase)
- ADH5 (alcohol dehydrogenase 5 (class III), chi polypeptide)
- GNL3L (G protein nucleolar 3 like)
- NPRL3 (NPR3 like, GATOR1 complex subunit)
- CFLAR (CASP8 and FADD like apoptosis regulator)
- OXSR1 (oxidative stress responsive kinase 1)
- PIGB (phosphatidylinositol glycan anchor biosynthesis class B)
- FTSJ1 (FtsJ RNA 2'-O-methyltransferase 1)
- OAT (ornithine aminotransferase)
- ZNF451 (zinc finger protein 451)
- QTGAL (queuosine-tRNA galactosyltransferase)
- JAK3 (Janus kinase 3)
- ALDOB (aldolase, fructose-bisphosphate B)
- APOE (apolipoprotein E)
- TP53 (tumor protein p53)
- BAG3 (BAG cochaperone 3)
- DGCR6L (DiGeorge syndrome critical region gene 6 like)
- ASAP3 (ArfGAP with SH3 domain, ankyrin repeat and PH domain 3)
- KNG1 (kininogen 1)
- STAT3 (signal transducer and activator of transcription 3)

Down-regulated or lower (61):
- ABCC3 (ATP binding cassette subfamily C member 3)
- ACTR5 (actin related protein 5)
- ADGRE3 (adhesion G protein-coupled receptor E3)
- ALDH18A1 (aldehyde dehydrogenase 18 family member A1)
- ALOX12B (arachidonate 12-lipoxygenase, 12R type)
- ARAP3 (ArfGAP with RhoGAP domain, ankyrin repeat and PH domain 3)
- ARL1 (ARF like GTPase 1)
- ASPH (aspartate beta-hydroxylase)
- ASTN1 (astrotactin 1)
- ATP6V1D (ATPase H+ transporting V1 subunit D)
- ATXN10 (ataxin 10)
- BLCAP (BLCAP apoptosis inducing factor)
- CD84 (CD84 molecule)
- CDKL3 (cyclin dependent kinase like 3)
- CIAO3 (cytosolic iron-sulfur assembly component 3)
- CMAS (cytidine monophosphate N-acetylneuraminic acid synthetase)
- COA1 (cytochrome c oxidase assembly factor 1)
- CPLANE1 (ciliogenesis and planar polarity effector complex subunit 1)
- CRISP3 (cysteine rich secretory protein 3)
- CRK (CRK proto-oncogene, adaptor protein)
- CYP1A1 (cytochrome P450 family 1 subfamily A member 1)
- CYP2D6 (cytochrome P450 family 2 subfamily D member 6 (gene/pseudogene))
- DEGS1 (delta 4-desaturase, sphingolipid 1)
- DNAJC9 (DnaJ heat shock protein family (Hsp40) member C9)
- DUSP3 (dual specificity phosphatase 3)
- EED (embryonic ectoderm development)
- EXT1 (exostosin glycosyltransferase 1)
- FGFR2 (fibroblast growth factor receptor 2)
- FOLH1 (folate hydrolase 1)
- GABRG2 (gamma-aminobutyric acid type A receptor subunit gamma2)
- GMNN (geminin DNA replication inhibitor)
- GNA11 (G protein subunit alpha 11)
- GUCY1A2 (guanylate cyclase 1 soluble subunit alpha 2)
- H2AC6 (H2A clustered histone 6)
- HDC (histidine decarboxylase)
- IPO9 (importin 9)
- LAGE3 (L antigen family member 3)
- LAMB4 (laminin subunit beta 4)
- LHCGR (luteinizing hormone/choriogonadotropin receptor)
- LRRC15 (leucine rich repeat containing 15)
- LSR (lipolysis stimulated lipoprotein receptor)
- MAPKAPK5 (MAPK activated protein kinase 5)
- MSH6 (mutS homolog 6)
- MYO10 (myosin X)
- NENF (neudesin neurotrophic factor)
- NR3C1 (nuclear receptor subfamily 3 group C member 1)
- PAFAH1B3 (platelet activating factor acetylhydrolase 1b catalytic subunit 3)
- PIGH (phosphatidylinositol glycan anchor biosynthesis class H)
- PIP4K2B (phosphatidylinositol-5-phosphate 4-kinase type 2 beta)
- RAB27A (RAB27A, member RAS oncogene family)
- RETREG2 (reticulophagy regulator family member 2)
- RPAP1 (RNA polymerase II associated protein 1)
- RPL39L (ribosomal protein L39 like)
- SATB1 (SATB homeobox 1)
- STAMBP (STAM binding protein)
- STAT5B (signal transducer and activator of transcription 5B)
- TIMM17B (translocase of inner mitochondrial membrane 17B)
- TMEM267 (transmembrane protein 267)
- TRAPPC13 (trafficking protein particle complex subunit 13)
- VCAN (versican)
- XPNPEP2 (X-prolyl aminopeptidase 2)
